Genes Up-Regulated In Mural Cells Of HD Patients Vs Control PMID32681824
Homo sapiens, Enrichr library HDSigDB Human 2021

Study: PMID:32681824
Set type: gene signatures collected for Huntington's disease research
Resource: https://www.hdinhd.org/

Genes (494):
IGF1R, PDGFC, WBP1L, FAM222B, BACE2, MT-CO3, GAB1, CEMIP, HABP4, ZBTB16, HIBCH, CENPP, NBL1, RPRD2, KDM4C, COL19A1, SNX9, AFF1, ARIH1, MCPH1, TBL1X, CDK19, ARHGAP6, PRKCA, STAT3,
USP6, PKP4, SLIT3, OSBPL1A, ZIC1, MT-CO1, ZBTB7C, VAV3, UBE2D2, PARD3, PTPRD, ZHX2, GPRC5B, PKNOX2, LITAF, SVIL, DYRK1A, CNTNAP3B, APOLD1, ST6GALNAC3, DHFR, DTNA, BCAS3, UBR5, BRD4,
PRUNE2, PLCG2, NGF, DNAJB6, NR2F2, AKR1C4, SASH1, CXCL12, CASTOR3P, FAM13A, SGMS1, YY1, BAZ2B, NAA16, UST, RAB1A, TGFBR3, DHRSX, MT-ND3, SUN2, FLOT2, PIAS1, SMARCA2, ELMO1, RANGAP1,
CREBRF, KSR1, ERBB4, MFGE8, USP54, CTNNA3, MARK3, JARID2, PRICKLE2, ZNF423, FKBP5, SNX3, PELI2, INO80D, EFNA5, ZCCHC24, MT-ATP6, FXR1, CDK18, FMNL2, CDC14B, RASGEF1B, SPAG9, DNM2, FOXO3,
FOXP2, DHFR2, TBC1D8, TESK2, CDC14C, ZNF652, ARHGAP5, DPYD, PIP4K2A, MICAL3, UNK, AKT3, BCAT2, BMPR2, MSI2, XPO1, HIF3A, ISYNA1, SSH2, EYA1, CASTOR2, CLIP2, ZBTB20, MAN2A1, DNAJB2,
SEMA4D, SPON1, MT-ND2, CASK, INSR, ZFHX3, EBF1, MICOS10-NBL1, AIG1, PCCA, NFIA, HSP90AA4P, PDS5B, ASTN2, LTBP1, R3HDM2, ERBIN, STIP1, CDC42EP4, PPP2R2B, MT-ND4L, ATP11A, ALDH1A2, CAMKMT, NDRG2,
ABLIM1, KIAA1958, P4HA1, UBE2H, GPC6, GFAP, NOVA1, MDM4, UBE2B, SRGAP1, HIVEP2, RIN2, BICC1, PTGES3, TMEM135, NT5C2, CLU, CCND3, UHRF2, NUAK1, SERPING1, AEBP1, SORBS1, EVC2, FCHSD2,
PHF21A, EHBP1, RADIL, CSMD2, MT-ND1, USP32, RGS6, HIPK2, PFKFB3, RBM6, MBNL1, BNIP3L, ABHD3, LMTK1, MAVS, ARHGAP35, RBMS1, MKLN1, ZSWIM6, WIPF1, PICALM, ASCC1, ST13, SEM1, CSMD1,
FAM20A, CTNNA1, DISC1, LDLRAD3, KIF13A, DIXDC1, PTPRK, SRPK2, GLG1, TSC22D3, TANK, KAZN, CNNM2, PDZRN3, GSN, CNTNAP3, MXI1, CNTNAP3C, DIP2B, DNAJB1, CPED1, AKR1C2, BCKDHB, DLG2, ZMIZ1,
FLRT2, KLRD1, STAT5B, PRRC2C, MAP4K4, ADCY9, KLF15, YAP1, ABCA1, IRS2, MYO9B, ARHGAP26, ALDH1L1, ABCA9, MRPS6, KMT2C, ANXA4, ZRANB1, TIMP3, PLEKHA5, MT-ND5, FTO, RAP1A, NFIX, PDE1A,
PPARA, ASH1L, TMTC1, TANC1, NTRK3, LPAR1, CLK1, PXK, TNXA, MAGI2, LENG8, ITPR2, ZFP36L1, UNC5C, MAP7, MYH11, PACS1, PDE1C, WWOX, GABPB2, MCC, HSPA1B, HSPA4L, PDE4B, ELF2,
SLC27A6, BICRAL, MACF1, INF2, ZNF609, BCOR, PPM1L, CTBP2, FRMD4B, PRELP, ATRNL1, ADAMTS1, ANKRD44, BCL6, TNRC6B, PITPNC1, KANSL1, JAM3, ACAP3, SHISA6, TRPS1, TSHZ1, SLC44A1, KIAA0232, MT-ATP8,
RCAN2, AKAP13, PDZRN4, FOXP1, SLC26A3, PLXDC2, RXRA, ADAM9, SH3PXD2A, TMOD1, CRADD, MBP, UMAD1, PCDH9, ADAMTS17, ST13P4, KLF9, MT-CO2, ROR2, UBE2D3, PRKAG2, SLMAP, PTPRS, NFIB, CREBBP,
CCT4, CHST15, ARHGAP32, RBFOX1, TIAM2, BCR, ST18, DPP10, NFIL3, KLF12, ELL2, CECR2, CAMK1D, PEX5L, TSPAN18, MBNL2, WWTR1, AKR1C3, ATP1B3, LPP, DNM3, NDRG1, ECE1, TTLL7, RHOBTB3,
MT-CYB, GLUL, FOSL2, SLC7A2, KCNMA1, PLD1, ST6GAL1, HMBOX1, KDM2A, ZCCHC7, HSPA4, GULP1, MSN, LRP1B, RNF217, IL1RAPL1, CAPZB, COG5, DHRS3, TENT4B, HSPB1, NPEPPS, ST3GAL1, ADCY1, CLASP1,
RNF220, PDK1, SERPINH1, SLC39A11, HSPH1, ANAPC16, AKR1C1, ARMH3, TCF12, IRS1, FBXL7, TUB, MAN1C1, NHSL2, KIAA1671, ETV6, WNT5B, GALNT15, THRB, DIP2C, PAPOLA, LHFPL2, BBX, TNRC18, ZER1,
TOGARAM2, ADCY3, NFATC3, HERC4, KCNQ3, CUX1, PIP5K1B, WNK1, BANP, FAM20C, SLC30A10, RORA, SSBP3, CRIM1, FRMD5, CBLB, HSPA1A, ADCY5, NPAS3, GHR, ATM, THADA, SIK2, SETBP1, RNF152,
DYM, HSP90AA1, NCOA2, TBL1Y, TNXB, HSPD1, AHNAK, LINGO1, ATOH8, FNDC3B, KANSL1L, CDKAL1, SIPA1L3, MDGA2, SNX25, NLGN1, RILPL1, ANKRD17, DOCK10, NCAM2, ACADL, PHLDB2, ABCA2, RFX3, SESTD1,
TMTC2, ST7, GPX3, GCLC, TBL1XR1, FBXO42, CEP126, MIB1, ST13P5, KLHL24, ELOVL5, KANK1, MAGI1, SFMBT2, PGAP1, PDE3A, IRF2BP2, PDS5A, APP, STK3, CYB5R3, MT-ND4, FKBP4, FAM174B, RNF24,
MPDZ, NFIC, SSBP2, CYBRD1, BAG3, TEAD1, UTRN, TAB2, CHORDC1, CARMIL1, UBE2R2, QKI, DNMT3A, FOXN3, CALCOCO2, PHF20, NTRK2, BMPR1A, SIK3
